CKMT2
Homo sapiens, Enrichr library LINCS L1000 CRISPR KO Consensus Sigs

Set type: genes differentially expressed after knockdown, knockout, mutation or overexpression of the named gene
Resource: https://maayanlab.cloud/sigcom-lincs/#/Download

Up-regulated or higher (246):
P3H2, DHRS7, RTN2, CDKN2C, SLC24A3, CDH11, FABP4, CD9, SMYD3, SNAP25, CYP4B1, DOCK4, OLFM4, PTPN13, ASS1, RGS16, HMGCS1, KCNS3, SLIT2, CST6, S100A9, OXA1L, CEACAM6, CXCL14, JPT1,
ASPN, DPYSL3, FBXO21, LIMCH1, PCSK1, LAMP5, SFTPD, PAPSS2, THBD, FASN, PDGFRA, ADIPOQ, CACNA2D2, ZSCAN18, HAT1, CHGB, ECHDC3, KCNK3, RBP4, ABCA3, TFPI2, SERPINF1, GPRC5A, NR4A2, GNG11,
SUPV3L1, SETBP1, MAF, SNRPB, ALDH1A3, ADIRF, KIF20A, FEZ1, GPM6B, MAOA, PDLIM3, ATP10A, STON1, MLF1, SRGN, NSG2, AKR7A2, MDFIC, PPP1R3C, NBL1, MYCL, PTPRM, GLT8D2, ADGRF5, PCOLCE2,
RHOBTB3, NTS, PLEKHM1, MCM6, CENPU, TIMM8B, PCLAF, ADAMTS1, PBX1, HSPB8, ARMCX1, DCN, CANT1, PPIC, PROCR, PCCB, DCLK1, PTGIS, FLRT3, NDN, TGFBI, CDC20, COX7A1, CLEC3B, RCAN2,
FHL1, ZW10, OLFML2A, GSTA4, NEFH, PCNA, FCER1A, SRC, EFHD1, HOXC10, PNMA8A, CTSK, ZNF532, CTSZ, MXRA5, PIP, S100A8, ANOS1, KRT8, ATP5MG, COLEC12, TSPYL5, FBLN1, TMEM45A, RPL10,
ADGRL2, UNC13B, CILP, TUFT1, SHOX2, DEGS1, CCDC86, AXL, HS3ST2, PTS, LRRC8B, SRPRA, ABCF1, CCN5, TYROBP, DSTN, TMEM100, HMGN3, KRT7, COBLL1, INHBA, ANGPTL2, PPARG, MAGED1, FADS2,
HEY1, PTGER4, JAG1, SPINK2, CHRDL1, NRIP3, TMEM158, DDAH2, ATP9A, RPS4Y1, PKIA, LMNB1, PPL, HOPX, PCP4, XYLT1, FSTL1, CRABP2, SNCAIP, NPR3, NXN, GUCY1A1, GALNT11, CRABP1, INA,
SEMA3C, AMIGO2, TRPS1, RIN2, MMP7, CHI3L2, G0S2, THBS2, MFAP4, ADGRG6, TM4SF1, EMP1, FRZB, SOX9, CHEK1, AHNAK2, PDZRN3, A2M, TXNDC9, MICAL2, FABP5, PON3, DACH1, LMO3, BICC1,
HPGD, STMN2, CKB, SPR, TMSB15A, ARMCX2, CRYM, MGP, BCL11A, CAVIN3, EMP2, CPB1, KRT19, NDNF, MMP11, CRYAB, SOX11, HGF, SLC75A1, DBI, HMGB3, PLAAT3, COMP, THBS1, NNMT,
TGFBR3, RTN1, TUBB, PFDN4, NMU, DIP2C, PXDN, GNAS, SELENBP1, COL11A1, LPL, PDGFRL, SFRP4, GALNT1, DDR2, ARHGDIB, NR4A1, ST6GALNAC5, CENPE, LRRC15, RHOBTB1

Down-regulated or lower (242):
ABCG2, ACSL4, ACSL5, ADA2, ADD3, ADGRE1, ADGRG2, ADPRM, AIM2, AKAP8L, AKR1B10, ALB, ALDH1A1, ALDH6A1, ALDH8A1, ALDOB, ANKRD28, ANO1, ANXA3, AOC1, APOBEC3A, APOL3, AQP9, ARAP2, ARG1,
ARGLU1, ARHGAP26, ARHGEF18, ARL4A, ATOX1, ATP1A1, BSG, BST2, BTG1, CA2, CAB39, CANX, CASP10, CASP7, CCL5, CCNG1, CD320, CDA, CDKN1A, CHI3L1, CHL1, CHST2, CLDN10, CLDND1, CLEC11A,
CLK4, CLMN, CNIH1, CNOT4, COL4A2, COL9A3, CTNNB1, CTNND2, CTSS, CXCL10, CXCL11, DAAM1, DCAF10, DCPH1, DCTN4, DMAC2L, DNMBP, DSP, EDEM3, EDN3, EFNB2, EGLN1, EIF3A, EIF3E, ELL2,
ELOVL2, ENOPH1, ERAP2, F2RL1, FAM169A, FGFR4, FKBP11, FKBP5, FTH1, G3BP1, GABRP, GALNT6, GBP1, GCH1, GGH, GNAQ, GOLM1, GRAMD1C, GREB1, GRWD1, GSTO1, GSTP1, HACD3, HAL, HERC5,
HERC6, HMGA1, HNRNPH1, HOMER1, HOMER3, HP, HSDL2, HSPA2, HSPA5, HSPA8, HSPH1, IFI27, IFI44L, IFIH1, IFIT2, IFIT3, IFIT5, IFITM1, IFRD1, IGF2BP3, IL15, IL6R, IL6ST, INPP5F, IPO5,
IRF1, IRS2, ISG15, ISG20, ITM2C, ITPK1, JAK2, KANK1, KDM6A, KLF2, KLF4, KLF5, KLF6, KLHL2, KLK10, KLK11, KPNA4, KRT14, LARP1, LGALS3BP, LY75, LYST, MAGEA3, MALT1, MBNL2,
MDK, MELK, MMP12, MSX1, MXI1, MYRF, NCK1, NDFIP1, NLGN4X, NOD2, NPIPB3, NT5E, OAS2, OAS3, OASL, OXTR, PACSIN2, PAEP, PDE4B, PDZD8, PEG3, PHF11, PHLPP1, PILRB, PITPNB,
PLEKHB1, PLLP, PMP2, PPP2CB, PRDX4, PRKCSH, PSIP1, PTBP3, RBM26, RBM47, RCBTB1, RMND1, RRAGD, RRP12, RSAD2, SALL1, SAMD9, SAT1, SAV1, SCGB1D2, SCGB2A1, SELPLG, SERPINA1, SERPINA5, SERPINC1,
SLC16A1, SLC25A13, SLC25A28, SLC26A3, SLC39A14, SLC6A1, SLC7A1, SOCS2, SORL1, SPEN, SPINK1, STAT1, STK10, SUCLG2, SULT1A1, TARP, TCL1B, TCTA, TDRD7, THOC7, TIMM9, TLK2, TMBIM6, TMEM176B, TMEM38B,
TMT1A, TNIP1, TNNT1, TPD52, TRAM1, TSPAN8, TUBB2B, TXNIP, TYMP, UBA6, UGCG, VNN1, VWF, YWHAE, ZC3H13, ZKSCAN1, ZNF107
